Organism: Homo sapiens
Source: BioGRID ORCS
Library: Human CRISPR Knockout Pooled Libraries (Enriched Sub-pools) (CRISPRn, knockout, Cas9)
Format: Pool, positive selection
Genes scored: 7114
Analysis: Kolmogorov-Smirnov
Hit criterion: Score.1 (Log10 (Corrected p-Value)) > 1.3
Study: Wang T (2014), PMID 24336569

Hits (3):
- CDK6 (cyclin dependent kinase 6): Log10 (Corrected p-Value) 4.42
- TOP2A (DNA topoisomerase II alpha): Log10 (Corrected p-Value) 4.42
- ANKRD17 (ankyrin repeat domain 17): Log10 (Corrected p-Value) 2.12

Screen: Increased drug resistance in HL-60, Etoposide 200.0 nM
Phenotypic readout: cell proliferation|The threshold used to determine significant genes is -log10(corrected p-value)>1.3
Cells: HL-60 (Acute Myeloid Leukemia Cell Line)
Setup: Drug Exposure, 12 Days, Etoposide 200.0 nM
Phenotype: response to chemicals
